BRD-A06929388_-666_HA1E_6.0_h_10.0_um
Homo sapiens, Harmonizome dataset LINCS L1000 CMAP Signatures of Differentially Expressed Genes for Small Molecules

Set type: small molecule perturbation
Association: gene-small molecule associations by differential expression of gene following small molecule perturbation
Measurement: gene expression by L1000 assay

Increased expression (97):
- 1060P11.3
- ANPEP (alanyl aminopeptidase, membrane)
- ARHGEF2 (Rho/Rac guanine nucleotide exchange factor 2)
- ATF3 (activating transcription factor 3)
- BAG3 (BAG cochaperone 3)
- BCL6 (BCL6 transcription repressor)
- BMP2 (bone morphogenetic protein 2)
- BTG1 (BTG anti-proliferation factor 1)
- CBS (cystathionine beta-synthase)
- CD55 (CD55 molecule (Cromer blood group))
- CEBPB (CCAAT enhancer binding protein beta)
- CHIC2 (cysteine rich hydrophobic domain 2)
- CITED2 (Cbp/p300 interacting transactivator with ED-rich tail 2)
- CSRP1 (cysteine and glycine rich protein 1)
- CYBA (cytochrome b-245 alpha chain)
- DDIT3 (DNA damage inducible transcript 3)
- DDIT4 (DNA damage inducible transcript 4)
- DENND1B (DENN domain containing 1B)
- DLK1 (delta like non-canonical Notch ligand 1)
- DNAJB1 (DnaJ heat shock protein family (Hsp40) member B1)
- DPP4 (dipeptidyl peptidase 4)
- DUSP6 (dual specificity phosphatase 6)
- EDN3 (endothelin 3)
- EFNA1 (ephrin A1)
- EIF5 (eukaryotic translation initiation factor 5)
- ETS1 (ETS proto-oncogene 1, transcription factor)
- FEZ1 (fasciculation and elongation protein zeta 1)
- FGFR2 (fibroblast growth factor receptor 2)
- FOXG1 (forkhead box G1)
- FST (follistatin)
- FXYD3 (FXYD domain containing ion transport regulator 3)
- GABPB1 (GA binding protein transcription factor subunit beta 1)
- GADD45A (growth arrest and DNA damage inducible alpha)
- GADD45B (growth arrest and DNA damage inducible beta)
- GALNT6 (polypeptide N-acetylgalactosaminyltransferase 6)
- HBP1 (HMG-box transcription factor 1)
- HERPUD1 (homocysteine inducible ER protein with ubiquitin like domain 1)
- HMOX1 (heme oxygenase 1)
- HOMER3 (homer scaffold protein 3)
- HSPA1A (heat shock protein family A (Hsp70) member 1A)
- HSPA6 (heat shock protein family A (Hsp70) member 6)
- HSPA8 (heat shock protein family A (Hsp70) member 8)
- HSPH1 (heat shock protein family H (Hsp110) member 1)
- HYOU1 (hypoxia up-regulated 1)
- IER5 (immediate early response 5)
- IFNGR1 (interferon gamma receptor 1)
- IGF2BP2 (insulin like growth factor 2 mRNA binding protein 2)
- JCHAIN (joining chain of multimeric IgA and IgM)
- KCNJ2 (potassium inwardly rectifying channel subfamily J member 2)
- KLF4 (KLF transcription factor 4)
- LAMA4 (laminin subunit alpha 4)
- LGR5 (leucine rich repeat containing G protein-coupled receptor 5)
- MAP1LC3B (microtubule associated protein 1 light chain 3 beta)
- MCL1 (MCL1 apoptosis regulator, BCL2 family member)
- MMP1 (matrix metallopeptidase 1)
- MMP7 (matrix metallopeptidase 7)
- MT1E (metallothionein 1E)
- MT1F (metallothionein 1F)
- MT1G (metallothionein 1G)
- MT1H (metallothionein 1H)
- MT1HL1 (metallothionein 1H like 1)
- MT1M (metallothionein 1M)
- MT1X (metallothionein 1X)
- MT2A (metallothionein 2A)
- MYO10 (myosin X)
- NUPR1 (nuclear protein 1, transcriptional regulator)
- PDGFA (platelet derived growth factor subunit A)
- PELI1 (pellino E3 ubiquitin protein ligase 1)
- PHLDA1 (pleckstrin homology like domain family A member 1)
- PLK2 (polo like kinase 2)
- PMAIP1 (phorbol-12-myristate-13-acetate-induced protein 1)
- PPARD (peroxisome proliferator activated receptor delta)
- PPP1R15A (protein phosphatase 1 regulatory subunit 15A)
- PROM1 (prominin 1)
- PTPRK (protein tyrosine phosphatase receptor type K)
- RGCC (regulator of cell cycle)
- RGS2 (regulator of G protein signaling 2)
- RTN2 (reticulon 2)
- SERTAD2 (SERTA domain containing 2)
- SLC12A2 (solute carrier family 12 member 2)
- SLC2A3 (solute carrier family 2 member 3)
- SPHK1 (sphingosine kinase 1)
- SPP1 (secreted phosphoprotein 1)
- TFPI (tissue factor pathway inhibitor)
- TGIF1 (TGFB induced factor homeobox 1)
- TMSB15A (thymosin beta 15A)
- TNFSF10 (TNF superfamily member 10)
- TPSAB1 (tryptase alpha/beta 1)
- TPSB2 (tryptase beta 2)
- TPST2 (tyrosylprotein sulfotransferase 2)
- TRIB1 (tribbles pseudokinase 1)
- TRIB3 (tribbles pseudokinase 3)
- TSC22D3 (TSC22 domain family member 3)
- TXNL4B (thioredoxin like 4B)
- WNT5B (Wnt family member 5B)
- XBP1 (X-box binding protein 1)
- ZFP36L2 (ZFP36 like 2 zinc finger CCCH-type)

Decreased expression (45):
- IGF1 (insulin like growth factor 1)
- GSTM3 (glutathione S-transferase mu 3)
- HSDL2 (hydroxysteroid dehydrogenase like 2)
- LAPTM4B (lysosomal protein transmembrane 4 beta)
- ABCF3 (ATP binding cassette subfamily F member 3)
- ARL6IP5 (ARF like GTPase 6 interacting protein 5)
- CBR3 (carbonyl reductase 3)
- STX1A (syntaxin 1A)
- NAT1 (N-acetyltransferase 1)
- ACTA2 (actin alpha 2, smooth muscle)
- NFKBIA (NFKB inhibitor alpha)
- CCNF (cyclin F)
- DIO2 (iodothyronine deiodinase 2)
- THBS1 (thrombospondin 1)
- TMEM14A (transmembrane protein 14A)
- LRRN3 (leucine rich repeat neuronal 3)
- PGAM1 (phosphoglycerate mutase 1)
- RNF167 (ring finger protein 167)
- TXNL4A (thioredoxin like 4A)
- KRT7 (keratin 7)
- NR2F1 (nuclear receptor subfamily 2 group F member 1)
- CXADR (CXADR cell adhesion molecule)
- PALLD (palladin, cytoskeletal associated protein)
- CEACAM5 (CEA cell adhesion molecule 5)
- CALD1 (caldesmon 1)
- CHPT1 (choline phosphotransferase 1)
- SMARCA1 (SNF2 related chromatin remodeling ATPase 1)
- HACD2 (3-hydroxyacyl-CoA dehydratase 2)
- MATN2 (matrilin 2)
- CYCS (cytochrome c, somatic)
- CDC42 (cell division cycle 42)
- CD24 (CD24 molecule)
- ACOT9 (acyl-CoA thioesterase 9)
- DNAJC12 (DnaJ heat shock protein family (Hsp40) member C12)
- TXNDC9 (thioredoxin domain containing 9)
- SERPINE2 (serpin family E member 2)
- SFRP4 (secreted frizzled related protein 4)
- SORD (sorbitol dehydrogenase)
- HPGD (15-hydroxyprostaglandin dehydrogenase)
- PLK1 (polo like kinase 1)
- RPL39L (ribosomal protein L39 like)
- MRPS12 (mitochondrial ribosomal protein S12)
- GOLGA8A (golgin A8 family member A)
- CYFIP2 (cytoplasmic FMR1 interacting protein 2)
- PBX1 (PBX homeobox 1)
